Gene list: Adrb2 KO mouse GSE12413 sample 935
Species: Mus musculus
Database: Enrichr library Gene Perturbations from GEO
Study: GSE12413
Set type: genes differentially expressed after knockdown, knockout, mutation or overexpression of the named gene
Resource: http://www.ncbi.nlm.nih.gov/geo/

Up-regulated or higher (312):
Vegfb, Zbtb18, Rpl22l1, Clk1, Col4a2, Ndufb4c, Slc16a1, Atf3, Atp5f1b, Atp5f1a, Ctsd, Abca8a, H3f5, Mylk3, Cd36, Atp5mc3, Ndufv3, Zbtb20, Rps15a, LOC381765, Chchd2, Cpeb3, Nudt3, Hccs, Cox7a1,
Bdh1, Myadm, Lamtor3, Tspan7, Sdha, Nexn, Oip5os1, Eif4g2, Atp1a1, Mrpl42, Cited2, Fam174b, Smdt1, Aplp2, Eef1b2, Acta2, Ctnnb1, Immp1l, Igkv6-23, Jph2, Ppif, Fasn, Psme1, Cdk2ap1, Ndufa5,
Hbb-b1, Ywhae, Mapkapk2, Pkm, Mfn1, Ppa2, Hspa1b, Qki, Mff, Myl1, Ank1, Grb14, Igkv8-30, Gatd3a, Ogdh, Jup, Oaz1, Acaa2, Flnc, Alpk2, Casq1, Ano10, Ivd, LOC100505088, 2310022B05Rik,
Ndufc2, Pgap4, Hk2, Rhoq, Sh3bgr, Cox8b, Crip2, Mpc1, 1110002E22Rik, Gm11847, Hk1, Coa5, Gm9790, Rps28, Hjv, Nudt4, Uqcr10, Itga7, Nebl, Zfp106, Ubc, Mpc2, Bcam, Egln3, Rpl34,
Acadm, Fgf1, Prkaca, Grcc10, Ndufa11, Ehbp1, Msn, Atp5mk, Rpl4, Jun, Clasp1, Cst3, Map7d1, Ctnna1, Unc45b, Lbh, Ryr2, Rpl6, Pygb, Hhatl, Cpt1b, Pabpc4, Cox6c, Sf1, Pink1,
Rpl27a, Cidea, Ldha, Capzb, Cluh, Serf2, Yipf7, Gm5805, Ndufs5, Erdr1x, Tfrc, Cavin2, Ldhb, Eif4a2, Egln1, Ndufb5, Dsg2, Psap, Atp5mf, Polr2m, Me1, Cox14, Rap1gap2, Slc12a7, Coq8a,
Itgb1bp2, Irs1, Fth1, Vdac1, Lclat1, Naa38, Atp5po, Atp5f1d, Rps17, Glo1, Cycs, Csde1, Rps6-ps4, Rplp1, Svil, Mtfp1, Malat1, Etfa, Ndufa12, Trp53inp2, Gm10336, Hspa1a, Dag1, Etfb, Atp5pf,
Tnni3, Hmgn2-ps1, Emg1, Rps21, Asb2, Ndufs2, Msl3, Ltbp4, LOC100504120, Tcp1, Ero1a, Fmc1, Dsp, Lynx1, R3hdm2, Cav1, Ccng1, Wnk1, Srl, Gm8225, Cdh2, Mdh2, Dbi, Slc2a4, Mylk4,
Myl7, Fastk, Cmya5, Clic4, Micos10, Hspd1, Dazap2, Ciao2b, Prdx3, Ppip5k2, Pacsin2, GM19558, Mrps21, Scgb1a1, Atp5me, LOC665506, Ndufc1, Hipk3, Etfdh, Gm10221, Gstp1, Hmgn1, Agtr1a, Ndufb7, Lrtm1,
Fsd2, Rpl31-ps12, Dpt, Hopx, Pptc7, Btg2, Oaz1-ps, Ndufb2, Mtus1, Depp1, Tmed2, Suclg1, Stard7, Lmo7, Ndufb6, Ank, Ndrg4, Rhot2, LOC100503721, Acyp2, Ctdsp1, Polr2l, Cyb5a, Sdhc, Mmadhc,
Dnajb1, Map1lc3a, Ptgds, Dmpk, Inpp5a, Eif5a, Ndufa13, Asb15, Nnt, Acat1, Romo1, Ndufs3, Tmem38a, Pkig, Slc38a2, Tuba4a, Fhl2, Kpna2, Casq2, Uqcrq, Wfs1, Tmsb4x, Hadhb, Tuba1b, Fabp3,
H2ac23, Xist, Neat1, Nek9, Hibadh, Rps2, Rps29, Ndufb9, Rpl9, Abcc9, Rpl41, Actc1, Tjp1, Ces1d, Coxfa4, Sumo2, Ppp1cb, Cpt2, Ndufs6, Rpl31-ps17, Fndc5, Hrc, Hdlbp, Dynll2, Tnnc1,
Rps23, Myh6, Cox17, Map3k20, Eef1a1, Laptm4a, Ndufa6, Uqcrh, Gja1, Atp5pb, Igha, Scn5a

Down-regulated or lower (288):
Acad11, Ephx2, Hadh, Ifitm3, Trim54, Rpl35a, Rhobtb1, Cox7a2l, Ckmt2, Gapdh, Rps7, Gm6788, Ndufa2, Ccl6, Cs, Dennd5a, Vdac2, Rps27a, Rpl28, Gabarap, Plet1os, Tma7, Mt1, Ctla2a, BC094435,
Ech1, Mrpl16, Bloc1s1, Hspa5, Gm3150, H3f3a, Rpl23, Actg1, C1qa, Rps5, Cfh, Lpl, Psma6, Vdac3, Atp5if1, Grpel1, Rpl18, Rpl39-ps1, Rpl13a, Pdia3, Snrnp27, Gm13363, Coq10b, Cebpb, Ly6a,
Ftl1, Rplp0, Bnip3, Dnaja4, Bhlhe40, Akr1a1, Nceh1, Ackr3, Creg1, Cyc1, Lrrc2, Gm10268, Gstm5, H2-D1, E430024C06RIK, Txlnb, Ubb-ps, Hspb1, Pgam2, Selenop, Gdi2, Chchd10, Slc25a34, Pln, Ifitm2,
Gvin1, Nme2, Crip1, Hsp90b1, Igtp, Des, Psmb6, Gdpd3, Use1, Tuba1a, Tgm2, Trim63, Efhd2, Dcn, Drap1, Cox5b, Eci1, Sdhb, Cd34, Smyd2, 1200015M12Rik, Ccdc80, Twf2, F13a1, Gm16374,
Rpl5, Rpl8, Hsp90ab1, Aldoa, Ttn, Dbp, Ankrd1, 6720475J19Rik, Myl6, Tacc2, B2m, Gm13430, Rnase4, Gm10269, Rpl23a, Id1, 3930401B19Rik, Asb11, Rps25, Rnaset2b, Aqp1, Gm12508, Cct5, Iigp1, Mgst1,
Pdha1, Nppa, Manf, Rps10, Timm23, Aco2, Sem1, Slc25a4, Rpl24, Dhrs7c, Phyh, Ndufs8, Uba52, Rps27rt, Gpihbp1, Mrps18a, Gm10335, Rpl10, H2bc13, Serpina3n, Hspb6, Elob, Actr3b, Lyz1, Rps20,
Sucla2, Klf9, Myom2, Acta1, Adprhl1, Sqstm1, Myl2, Adss1, Rpl37a, Eif1, Rps16-ps2, Gm2710, Cryab, Rpl10a, Lyz2, H2-L, Ndufa9, Rps24, Snx17, Acsl1, Hcfc1r1, Usp2, S100a6, Got1, Psmb5,
Gpx4, Ndufb10, Nrap, Rpl37rt, Sparcl1, Saraf, Rpl21, GM20309, Vim, Gpx1, Tgtp1, Cox6b1, Bsg, Atp5f1c, Tnfrsf12a, Tpm1, Gm12481, Dynlrb1, Itm2b, Cox6a1, Cct6a, LOC100048552, Rps3a1, Myl3, Atp6v0c,
Psmd12, Pfkm, Gpi1, Hadha, Sgk1, Rpl19, Klf4, Gm4076, Ndufb3, Rpl18a, Clu, Clpx, Cct2, Dusp1, Gpcpd1, Rpl35, Glul, LOC100503055, Uqcrfs1, Cish, Lgals1, Tcap, Vcp, Rpl3, Ckm,
Sparc, Idh3b, Fam162a, Rtraf, Tmod1, Ndufv1, Sox18, Tpt1, Gbp6, Dstn, Gsn, Herpud1, Cyp2e1, Smyd1, Dpep1, S100a10, Nppb, Naca, Serping1, Myoz2, Eci2, Mt2, Myh7, LOC630855, Ndfip1,
Gm12191, C3, Rps15, 1200016E24RIK, Rpl32, Ifi211, Ndufa3, C1qb, Cacybp, Decr1, Park7, Rpl17-ps10, Rpl14-ps1, Sar1b, Gbp10, Tnnt2, Comt, Ivns1abp, Acot7, Mrpl30, Rplp2, Mb, Ugp2, Fgl2, Eef1a2,
Actn2, Retreg1, Rpl22, Hspb7, Apoe, Gpx3, Mgp, Rgs5, Gm10709, Ly6c1, Prg4, Plaat3, Ehd4
